# CPC015 A549 24H-deguelin(-)-10.0

Organism: Homo sapiens
Source: Enrichr library LINCS L1000 Chem Pert
Set type: genes differentially expressed after treatment with a drug or compound
Resource: https://clue.io/

Up-regulated or higher (43):
ABCA5, ABCA6, ADAP2, ALDH9A1, ASRGL1, ATP6V0C, AVIL, BHMT, BYSL, C2CD5, C5, CAMSAP1, CCNC, CCNH, CDHR1, CFLAR, CHML, CIAPIN1, CLPTM1, COCH, COPS3, DDB1, DPY19L4, DUSP7, DYNLT3,
EIF2B3, ENTPD4, FAM13B, GRID2, HNRNPH2, KCNJ12, LIMCH1, MAU2, MVB12B, NMT1, PPARG, SH3BP5, SNCA, THAP11, TIPARP, TRIM13, WASHC3, XPNPEP1

Down-regulated or lower (48):
- AGO2 (argonaute RISC catalytic component 2)
- AKAP1 (A-kinase anchoring protein 1)
- ALOX5AP (arachidonate 5-lipoxygenase activating protein)
- APPBP2 (amyloid beta precursor protein binding protein 2)
- ATP5MJ (ATP synthase membrane subunit j)
- BCAT2 (branched chain amino acid transaminase 2)
- BNIP3 (BCL2 interacting protein 3)
- BZW1 (basic leucine zipper and W2 domains 1)
- CD33 (CD33 molecule)
- CDC14A (cell division cycle 14A)
- CDC27 (cell division cycle 27)
- CFLAR (CASP8 and FADD like apoptosis regulator)
- COL4A3 (collagen type IV alpha 3 chain)
- COPS7B (COP9 signalosome subunit 7B)
- COPS8 (COP9 signalosome subunit 8)
- CTTN (cortactin)
- CYP4A11 (cytochrome P450 family 4 subfamily A member 11)
- DBP (D-box binding PAR bZIP transcription factor)
- DDX27 (DEAD-box helicase 27)
- DMP1 (dentin matrix acidic phosphoprotein 1)
- DOCK6 (dedicator of cytokinesis 6)
- DR1 (down-regulator of transcription 1)
- DRD1 (dopamine receptor D1)
- FDFT1 (farnesyl-diphosphate farnesyltransferase 1)
- FERMT2 (FERM domain containing kindlin 2)
- HADHA (hydroxyacyl-CoA dehydrogenase trifunctional multienzyme complex subunit alpha)
- HUNK (hormonally up-regulated Neu-associated kinase)
- IER3IP1 (immediate early response 3 interacting protein 1)
- INPP1 (inositol polyphosphate-1-phosphatase)
- ITGB8 (integrin subunit beta 8)
- LPCAT4 (lysophosphatidylcholine acyltransferase 4)
- MELK (maternal embryonic leucine zipper kinase)
- NR4A3 (nuclear receptor subfamily 4 group A member 3)
- OR10J1 (olfactory receptor family 10 subfamily J member 1)
- OXCT1 (3-oxoacid CoA-transferase 1)
- PRB1 (proline rich protein BstNI subfamily 1)
- RAC2 (Rac family small GTPase 2)
- RASGRF1 (Ras protein specific guanine nucleotide releasing factor 1)
- RFC2 (replication factor C subunit 2)
- SLC25A13 (solute carrier family 25 member 13)
- TIMM10B (translocase of inner mitochondrial membrane 10B)
- TSKU (tsukushi, small leucine rich proteoglycan)
- UBE3C (ubiquitin protein ligase E3C)
- XK (X-linked Kx blood group antigen, Kell and VPS13A binding protein)
- ZMIZ1 (zinc finger MIZ-type containing 1)
- ZNF821 (zinc finger protein 821)
- ZNF83 (zinc finger protein 83)
- ZNF862 (zinc finger protein 862)
